Gene list: RUNX1
Species: Homo sapiens
Database: Harmonizome dataset CM4AI KOLF21J CRISPRi Gene Perturbation Atlas
Description: runt-related transcription factor 1. Core binding factor (CBF) is a heterodimeric transcription factor that binds to the core element of many enhancers and promoters. The protein encoded by this gene represents the alpha subunit of CBF and is thought to be involved in the development of normal hematopoiesis. Chromosomal translocations involving this gene are well-documented and have been associated with several types of leukemia. Three transcript variants encoding different isoforms have been found for this gene. [provided by RefSeq, Jul 2008] (NCBI Entrez Gene Database, 861)
Set type: gene perturbation
Association: gene-gene perturbation associations by differential expression of gene A following perturbation of gene B
Measurement: gene expression by RNA-seq

Increased expression (230):
NMUR2, GPR12, EFCAB9, CHIT1, GTSF1, TRPV3, NRROS, TCEA3, LIX1, HAPLN2, DOK7, NPIPB7, SHC4, MT1M, ITGB3, TBC1D3L, ERFE, CTRC, GPR119, SAPCD1, KCNK15, GABRB2, GMNC, NXPH3, PCDHB4,
GLUD2, LY86, SLC6A4, CD160, PTX3, SLC26A4, MUC1, ADGRE1, SERPINA10, SPINK1, CD19, GJB3, SMCO3, NR4A3, BOLA2, MYL4, ATOH1, HBZ, MISP, SIM1, DLL4, LCN15, HEATR9, ARSF, TNFSF10,
CSMD3, HIGD1C, PDE7B, PTGER1, HRG, GJA5, TUBA4B, PRDM7, HTR3E, P2RY13, GC, PROX2, TMPRSS6, PDF, HTRA4, ZG16, RAG2, DDC, TMEM275, FAM237B, RNF227, GSTT4, ANKRD42-DT, SOAT2, COX8C,
PIGZ, ZNF99, OR2A25, HHEX, OR2A1, TCF23, PRB2, TNFRSF17, CLIP4, ANXA13, TLR9, RUNX3, ARHGEF38, EXOC3L4, ABHD15, LRRC71, LGSN, ZNF475, FADS6, DYTN, CCDC154, MYF6, CD27, UBQLNL, AQP6,
RETNLB, OR9A2, SMIM22, ZP1, OR9Q1, PLGLB1, DBX2, FOSB, TSPAN32, KLF5, HSPB9, ESAM, P2RX7, QNG1, CAMK2B, PLA2G12B, VAV1, OTOP1, BCL2L15, TMPPE, TSPAN19, C10orf105, GCNT3, TPPP3, PRR35,
ZC3H11D, SULT2A1, SPINK9, PGK2, CCL18, ISL1, ITGAM, P2RX1, MLIP, ART4, ZBED6, GPD1, OR6B3, RTN4RL1, CIB4, IFITM10, ADAM29, DBT, RNF148, TAS2R46, NAT16, LOXL4, MMP12, SLITRK1, MEIG1,
TMEM88, GALP, GPRC5D, ASCL1, GAB3, CCDC63, ZNF285, ODAD1, SLC22A4, CACNA1I, SEC23B, OSTC, GUCD1, C2orf15, CNOT9, GPATCH2, RNASEH1, SNAPC2, TMEM134, TAB3, CCDC194, SPATA32, DEGS2, SPOCD1, MAP3K4-AS1,
TMEM81, OR8D4, SLCO2B1, DNM2, MAP2K4, MAST1, CTU1, ACMSD, PPWD1, GTF3C3, POTEF, PTRH2, SALL2, KCNJ1, B3GNT8, CD68, AP1B1, SLC25A18, NSMCE1, CHKB, TBC1D8B, SCARB2, CMKLR2, RPN2, EXO1,
ERO1B, PPIP5K2, TCAF1, ATF3, ZKSCAN3, YKT6, PEX5L, TMEM184C, EEF1AKMT1, DTYMK, TMEM64, NOMO3, DEAF1, GPHA2, REPIN1, LRP1, HYCC2, ENPP4, RHOXF1, TIMP2, ZBTB17, DPY19L3, CEP295, POLDIP3, SF3A2,
MARK3, MTIF2, COPA, ZNF440, PACSIN3

Decreased expression (130):
ZNF112, PTGDS, PLSCR2, AURKC, P2RY11, XIRP2, ZNF823, IL2RB, ASCL3, CPO, TMC8, HEPHL1, SPATA22, TMEM132D, OVCH1, TMEM236, LECT2, THPO, PANO1, SLC35D3, GGN, PABPC1L2B, ZNF436, EPN3, SLC22A6,
PSORS1C2, ATP5PF, FPR3, SERPINB8, KCNJ4, RIBC1, PTGR3, FLACC1, EFCAB12, RP1L1, VSTM2A, SGPP2, TEX29, TSSK4, EPHA10, TMED6, FAM3D, MINAR2, HAS1, INSYN1, OSTN, COL17A1, ARHGDIG, KLK14, LOX,
NDUFC2, NEDD1, KANSL2, SOWAHC, KPTN, CDC42EP1, SH2B1, BCL7A, ZNF33B, MED13L, SYDE1, INSIG2, PLAAT5, GHITM, CAVIN4, LCP1, ZNF404, PCSK1N, ATOSA, ENPEP, DYNLT2B, SHPK, SHANK3, OAZ1, ARHGAP26,
CA13, PLA2G4A, MYLK4, STAC2, ICAM1, ZNF516, MED29, IQUB, ARC, LRRC3, FAM178B, KCNK12, STK32B, NOL3, CEP250, CHD9NB, NPLOC4, WTIP, FBXO42, SETD9, ZNF641, USP4, NASP, MEF2B, GADD45GIP1,
DNAH6, HIGD1B, SLC5A10, HIPK4, GARIN5A, RAB19, BSPRY, NDUFAF8, PSKH1, HLCS, IRF3, MTRFR, RPS10, C2orf92, XG, ZNF76, RASSF5, MTLN, TMEM69, P2RX4, ZNF689, CEMIP2, UST, FAM3A, PABPC1,
PRMT6, SNRNP70, MAMDC2, USP22, FHOD1
